Organism: Homo sapiens
Source: Harmonizome dataset NIBR DRUG-seq U2OS MoA Box Gene Expression Profiles
Set type: drug perturbation
Association: gene-drug perturbation associations by differential expression of gene following drug perturbation
Measurement: gene expression by RNA-seq

Increased expression (1):
DDTL

Decreased expression (4):
- ALG8 (ALG8 alpha-1,3-glucosyltransferase)
- TARDBP (TAR DNA binding protein)
- MAGED1 (MAGE family member D1)
- NFKBIA (NFKB inhibitor alpha)

Gene list: DE-60-SD92_0.1uM
Dose=0.1uM, Lamotrigine (Novartis, 3878)
Link: https://pubchem.ncbi.nlm.nih.gov/compound/3878
